Organism: Homo sapiens
Source: Harmonizome dataset LINCS L1000 CMAP Signatures of Differentially Expressed Genes for Small Molecules
Set type: small molecule perturbation
Association: gene-small molecule associations by differential expression of gene following small molecule perturbation
Measurement: gene expression by L1000 assay

Increased expression (91):
P4HTM, CAMK2N1, PBX1, BTG1, SH3BGRL, VAT1, MAP7, WNK1, IRS2, AMIGO2, GRN, SCD, GPNMB, AKR1C2, TCEAL4, MYO6, PLPP3, RAB38, LUM, GPC3, AKR1C1, BNIP3L, CFB, GPX3, PAPSS2,
MAN1C1, CTSD, CPVL, UGDH, FDFT1, GNPDA1, VEGFA, CDH1, BEX3, FTH1, NDRG1, CREG1, HMOX1, TPP1, ALDOC, KDM3A, CYP4B1, TARP, DDX17, RTL8C, ALDH5A1, CTSA, FBLN1, RSRP1, RAP1GAP,
XBP1, PHYH, MMD, GJA1, IDH1, PTPRK, NREP, 1060P11.3, HOXA5, MAF, ANXA4, LGALS3BP, PNRC1, ZNF331, GM2A, SCAMP1, N4BP2L1, ATP2B1, TRAPPC6A, TP53, GPI, FGA, PLIN2, SLC2A3, TPST2,
LBH, ATP2B4, DKK3, PIK3C2B, FST, VDAC1, HTATIP2, ASAH1, TSKU, LEPR, CES1, BEX4, PIEZO2, NEAT1, CYBRD1, FCGBP

Decreased expression (71):
- CTNNAL1 (catenin alpha like 1)
- ALDH1A3 (aldehyde dehydrogenase 1 family member A3)
- FOSL1 (FOS like 1, AP-1 transcription factor subunit)
- RHOA (ras homolog family member A)
- APOBEC3B (apolipoprotein B mRNA editing enzyme catalytic subunit 3B)
- YKT6 (YKT6 vesicular SNARE protein)
- TGFA (transforming growth factor alpha)
- PALLD (palladin, cytoskeletal associated protein)
- NIP7 (nucleolar pre-rRNA processing protein NIP7)
- S100A8 (S100 calcium binding protein A8)
- CIT (citron rho-interacting serine/threonine kinase)
- ACSL5 (acyl-CoA synthetase long chain family member 5)
- KIF18B (kinesin family member 18B)
- AREG (amphiregulin)
- MMP10 (matrix metallopeptidase 10)
- BIRC5 (baculoviral IAP repeat containing 5)
- KCNN4 (potassium calcium-activated channel subfamily N member 4)
- RGS2 (regulator of G protein signaling 2)
- PI3 (peptidase inhibitor 3)
- ANP32E (acidic nuclear phosphoprotein 32 family member E)
- KIF23 (kinesin family member 23)
- NR2F2 (nuclear receptor subfamily 2 group F member 2)
- DHRS2 (dehydrogenase/reductase 2)
- LOXL1 (lysyl oxidase like 1)
- NCAPG (non-SMC condensin I complex subunit G)
- EXOSC4 (exosome component 4)
- DDX10 (DEAD-box helicase 10)
- TFF3 (trefoil factor 3)
- DLGAP5 (DLG associated protein 5)
- PHLDA1 (pleckstrin homology like domain family A member 1)
- KLF2 (KLF transcription factor 2)
- FKBP14 (FKBP prolyl isomerase 14)
- SGCB (sarcoglycan beta)
- CEP55 (centrosomal protein 55)
- KIF20A (kinesin family member 20A)
- TXN (thioredoxin)
- DKK1 (dickkopf Wnt signaling pathway inhibitor 1)
- TNFAIP6 (TNF alpha induced protein 6)
- NFIB (nuclear factor I B)
- CCNF (cyclin F)
- IL1R2 (interleukin 1 receptor type 2)
- TSPAN5 (tetraspanin 5)
- LOC100505650
- AURKA (aurora kinase A)
- CXCL8 (C-X-C motif chemokine ligand 8)
- TES (testin LIM domain protein)
- MYCBP (MYC binding protein)
- WFDC2 (WAP four-disulfide core domain 2)
- RCAN1 (regulator of calcineurin 1)
- H2BC8 (H2B clustered histone 8)
- CENPE (centromere protein E)
- BUB1 (BUB1 mitotic checkpoint serine/threonine kinase)
- USP6NL (USP6 N-terminal like)
- PBK (PDZ binding kinase)
- CDKN3 (cyclin dependent kinase inhibitor 3)
- RHOB (ras homolog family member B)
- SHCBP1 (SHC binding and spindle associated 1)
- RRM2 (ribonucleotide reductase regulatory subunit M2)
- CCNA2 (cyclin A2)
- MKI67 (marker of proliferation Ki-67)
- ADGRE5 (adhesion G protein-coupled receptor E5)
- TMEM158 (transmembrane protein 158)
- S100A2 (S100 calcium binding protein A2)
- KIF14 (kinesin family member 14)
- ANXA1 (annexin A1)
- SACS (sacsin molecular chaperone)
- HOPX (HOP homeobox)
- NCAPH (non-SMC condensin I complex subunit H)
- CENPA (centromere protein A)
- TCN1 (transcobalamin 1)
- CXCL1 (C-X-C motif chemokine ligand 1)

Set: BRD-U61997977_WZ-4-145_A549_24_h_1.11_um
